Organism: Homo sapiens
Source: Enrichr library LINCS L1000 Chem Pert Consensus Sigs
Set type: genes differentially expressed after treatment with a drug or compound
Resource: https://maayanlab.cloud/sigcom-lincs/#/Download

Up-regulated or higher (248):
MAGEA6, PROM1, ATF4, CD59, RNASE1, CCP110, PLBD1, YTHDF1, LIG4, ATP6V1D, CXCL8, ICAM2, SGPP1, CD93, DPYD, C2CD5, MNAT1, IER5, ZW10, JAG1, MARCKS, KYNU, RDH14, PDPK1, TFPI,
KRT19, AKAP12, GALNT12, RRS1, DRG1, CAMK2N1, CDKN2C, COL9A3, PGAM1, GLCE, PENK, ABCG2, TAL1, HOMER1, CCNL2, THBS1, BLMH, MT1X, STX6, MRPS16, SNAP25, CD14, VTI1B, TGFBR2, PDLIM1,
SLC1A1, GNAI1, MT1E, ANO1, SPON2, LAMC2, ARHGEF3, MYL6B, LANCL2, RDX, COMMD4, CXCL3, MFHAS1, RBBP4, MATN2, CXCL6, CCDC86, ENO2, B4GALT5, MMP12, IL33R, RASIP1, DDT, LAP3, EIF4G1,
SOX17, CTSZ, DKK1, CDCA4, BZW2, GABRP, LAMA2, MITF, LTBP2, CHGB, SLC26A2, TCN1, DAAM1, AFF1, TENT5A, UCKL1, PSMB10, HNMT, GSN, FASTKD5, FKBP5, PODXL, AIM2, CYB5R1, IDO1,
LCN2, ST13, PCNA, SLC6A14, IL18, CLTB, MAGEA3, TRIB1, EPHB2, PIAS1, ZBTB35, TRAPPC3, TNFSF4, SRD5A1, SULT1C2, CHSY1, RESF1, PPIC, SDC2, LAMC1, VSNL1, ASRGL1, F2RL1, IFI27, PIH1D1,
PLSCR4, CDH5, ZNF652, DAPK1, EFHD1, DNMBP, PAPSS2, MT1G, ALDH1A2, PDLIM4, PCK2, AK4, KLHL23, LMO2, PSRC1, PTGER4, FGF9, PLA2G4A, ADCY3, RBP1, AKAP8L, SLC16A5, VNN1, KLF5, MDK,
DIO2, RARRES1, MT1H, KAT6B, SPINT2, PHLDA1, RIMBP2, SYNE2, HLA-DOB, ALCAM, PDP1, NFAT5, FGL2, FZD1, GFOD1, DEPP1, LMO4, PID1, CSF2RB, DAXX, CES1, KCTD12, ZBTB16, THBD, GOLGA8A,
CSNK2A1, ARL4A, BEX3, CCNF, PSMF1, VCL, MAPK13, IGF2BP3, S100P, PRSS21, NLRP2, TSPAN6, CLEC7A, HS3ST1, SNRPB, MPHOSPH6, PPFIBP1, ADGRL2, SRSF5, MT1HL1, OXA1L, LAMA3, ADAM10, XPO7, PRELP,
DHRS1, CXCL5, FBN1, RHOF, SIRAL2, SCO2, EFNB2, NOP56, CPVL, CD58, IFI30, CYP26B1, PLCB3, CARMIL1, PANK2, GPNMB, SLIT2, CXCL13, TENT4A, VGLL4, PRNP, TCTA, ITGB1BP1, MAFB, CXCL2,
PRKCH, PEG3, CHN2, NPTX1, ARHGDIB, RCN1, ITGA6, CDC42, TSPYL5, NXF3, LPAR2, TULP3, LAMP5, CD40, ANXA3, HACD3, ITPA, CNOT4, CPOX, DLST, MGP, CYP3A5, CST1

Down-regulated or lower (248):
HOPX, TOB1, SPOCK2, LSP1, PBX1, ADGRE5, SPINK1, CDH1, IGFBP2, IGHMBP2, ADIPOQ, UBE2J1, CA12, EPHX1, PRSS3, PRSS8, DUSP14, TP63, DENND5A, PSCA, SC5D, CRYBG1, RAB5IF, CRABP2, TUBA4A,
MYBL2, TSPAN7, CORO1B, RBM15B, SGCE, TPSAB1, GATM, CADM1, CYFIP2, FGG, MAGED1, ADARB1, GNG11, CXCL12, GPM6B, TIMP1, TRIP6, DDIT3, SLC4A4, TNS3, HYOU1, GREM1, IPO13, SPART, TIPARP,
IGFBP3, SLC38A1, CSF3R, MID1IP1, KLHL9, SCNN1A, POLR2L, TMEM255A, OPN3, MAP7, SULF1, TNC, CD320, JUND, AZGP1, CYB5A, ETFB, CDKN1A, MZB1, DACH1, GAMT, LHFPL6, SLC2A3, IGFBP5, KLK6,
IL32, PRUNE2, PLP2, CEMIP, NPTX2, RCAN2, RPS4Y1, CD55, KCNS3, CRYL1, CCL20, HES1, CGRRF1, UCHL1, BEX4, HOXB2, UBE3C, BTG2, YWHAE, ZNF395, PAQR6, DEGS1, DHCR7, PEG10, GNPTAB,
RAB32, NDRG1, CHI3L1, P3H2, ADM, THBS2, IL13RA2, SSR4, TRIM16, IL7R, FADS2, HTRA1, PON2, CRK, REG1A, ASNS, NQO1, JCHAIN, DAAM2, IDI1, DUSP3, RAB4A, MYO6, AUTS2, MINDY1,
UFM1, ANGPTL2, CASP3, STON1, PBX3, TMEM45A, TCF4, CALR, TBC1D9B, ZMYM2, ATP6V0E2, TLE5, HIP1, METRN, LBH, FLT3, FEZ1, RYBP, HSPA1A, KANK1, DOCK10, WDR7, SCAND1, RIPOR2, HOXD1,
ACKR3, DDAH1, ID2, FBN2, GNAS, KRT18, TGFB1, SELENOP, EMILIN1, FKBP11, P2RY14, ANK2, RCAN1, SPRED2, TBX3, RGS2, SPARC, ATP13A3, KCNE4, CCNA2, COL4A6, EIF2AK3, PTP4A3, TNIK, PLEKHB1,
SNCA, MAPKAPK2, STK10, PTN, FSTL1, LPAR1, ALDH3A1, TPSB2, HSPB8, PTP4A1, KCNJ16, DKK3, LMCD1, CD99, AQP3, ECM1, ATF3, OPHN1, CIT, DCLK1, PLVAP, CHST1, ODC1, MKNK1, NOTCH1,
TSPAN12, PTPRZ1, TRAM1, CHAC1, DNAJB9, DYNLT1, CCL2, ARHGEF18, SV2A, RHOB, CYP1B1, SEMA3A, MMP1, RBPMS, ITM2C, ETNPPL, TUFT1, CPA3, CYP27B1, TGFBI, TLE4, COL5A2, DTX4, GTF3A, MRPL13,
MXRA7, PDIA4, DCXR, EIF4H, FCER1A, FGB, S100A2, SERPINB7, BLNK, DYNLT3, RAB13, CD79A, COX6C, GDF15, P4HB, SORL1, DSP, TYRP1, E2F2, PHF11, ALDH7A1, ACAA1, HERPUD1

Gene set: Trichlormethiazide
